Regorafenib_Hs 766T
Homo sapiens, Harmonizome dataset Tahoe Therapeutics Tahoe 100M Perturbation Atlas

Regorafenib perturbation in Hs 766T cell line (Tahoe Therapeutics)

Set type: drug perturbation
Association: gene-drug perturbation associations by differential expression of gene following drug perturbation
Measurement: gene expression by RNA-seq

Increased expression (100):
NDRG1 TIMP3 MEF2A MTSS1 KCNMA1 ESYT2 RAI14 SLC35F3 NAV2 ABI3BP LMO7 P4HA1 ERO1A GRB10 GBE1 SLC2A1 TRIO SQLE GOLGA4 PPARG HIVEP3 CALB1 KCNK1 ITCH PDGFB
PTK2 BHLHE40 INSIG2 KMT2E RICTOR ZCCHC7 UBA6 MBOAT2 NCOR2 FNIP1 SLC5A3 RNF217 MEGF6 STC1 MYO10 PTMA CSNK1E FOSL1 SUCO FHIP1A PFKFB4 VEGFA PTPRJ OGA PLS3
KDM6A PDK3 UBC NPEPPS ANO1 RPS6 ARID4B PSD3 ANGPTL4 RAI1 COL17A1 AKAP13 FRMD6 BNIP3L MXI1 CBFA2T2 ABLIM3 SRP54 ZNF292 FUT8 MSN RASA3 HERC3 BAIAP2L1 PTP4A2
TMEM165 FAM13A MAP4K4 DYNC2I1 DLG1 EGLN3 PRKAG2 XPO1 ANKIB1 HSPG2 ENO1 ZNF395 KDM7A SPAG9 RNF145 F3 BACE2 SLK RBPJ ZMYM2 TNKS2 PYGL SLCO4A1 ATP2B4 FKBP15

Decreased expression (100):
- CD55 (CD55 molecule (Cromer blood group))
- CLU (clusterin)
- IL1RAPL1 (interleukin 1 receptor accessory protein like 1)
- FOXO1 (forkhead box O1)
- TPT1 (tumor protein, translationally-controlled 1)
- CD44 (CD44 molecule (IN blood group))
- MBNL1 (muscleblind like splicing regulator 1)
- FOXP1 (forkhead box P1)
- GAPDH (glyceraldehyde-3-phosphate dehydrogenase)
- SULF1 (sulfatase 1)
- VCL (vinculin)
- TMSB10 (thymosin beta 10)
- PLAT (plasminogen activator, tissue type)
- MECOM (MDS1 and EVI1 complex locus)
- PALLD (palladin, cytoskeletal associated protein)
- EXT1 (exostosin glycosyltransferase 1)
- NEK7 (NIMA related kinase 7)
- NRG1 (neuregulin 1)
- HSPA5 (heat shock protein family A (Hsp70) member 5)
- EPB41L1 (erythrocyte membrane protein band 4.1 like 1)
- AOPEP (aminopeptidase O (putative))
- OSMR (oncostatin M receptor)
- BCL2L1 (BCL2 like 1)
- TXNRD1 (thioredoxin reductase 1)
- DPYD (dihydropyrimidine dehydrogenase)
- FN1 (fibronectin 1)
- LOC112694756 (uncharaterized LOC112694756)
- ARHGAP29 (Rho GTPase activating protein 29)
- IFITM1 (interferon induced transmembrane protein 1)
- ITGA6 (integrin subunit alpha 6)
- PLEC (plectin)
- AHNAK (AHNAK nucleoprotein)
- PRELID2 (PRELI domain containing 2)
- PARP14 (poly(ADP-ribose) polymerase family member 14)
- PTPN13 (protein tyrosine phosphatase non-receptor type 13)
- ASPH (aspartate beta-hydroxylase)
- RIN2 (Ras and Rab interactor 2)
- B2M (beta-2-microglobulin)
- ANKRD33B (ankyrin repeat domain 33B)
- SAMD9 (sterile alpha motif domain containing 9)
- PDLIM5 (PDZ and LIM domain 5)
- NFAT5 (nuclear factor of activated T cells 5)
- MT2A (metallothionein 2A)
- ARL6IP1 (ARL6 interacting reticulophagy regulator 1)
- EXOC6B (exocyst complex component 6B)
- KRT6A (keratin 6A)
- MYOF (myoferlin)
- CAV1 (caveolin 1)
- NCOA3 (nuclear receptor coactivator 3)
- PHLDB2 (pleckstrin homology like domain family B member 2)
- IFITM3 (interferon induced transmembrane protein 3)
- CEMIP (cell migration inducing hyaluronidase 1)
- NHS (NHS actin remodeling regulator)
- FLNA (filamin A)
- RPLP2 (ribosomal protein lateral stalk subunit P2)
- STAT1 (signal transducer and activator of transcription 1)
- DST (dystonin)
- ZNFX1 (zinc finger NFX1-type containing 1)
- RPL12 (ribosomal protein L12)
- RPS3 (ribosomal protein S3)
- RPL11 (ribosomal protein L11)
- ANXA2 (annexin A2)
- CLIC4 (CLIC family member 4)
- HLA-B (major histocompatibility complex, class I, B)
- HDLBP (high density lipoprotein binding protein)
- RALY (RALY heterogeneous nuclear ribonucleoprotein)
- SFTPA2 (surfactant protein A2)
- OSBPL3 (oxysterol binding protein like 3)
- ITGBL1 (integrin subunit beta like 1)
- RPS19 (ribosomal protein S19)
- SERINC3 (serine incorporator 3)
- ADAR (adenosine deaminase RNA specific)
- ARF1 (ARF GTPase 1)
- KRT17 (keratin 17)
- PPIA (peptidylprolyl isomerase A)
- EFNA5 (ephrin A5)
- RIGI (RNA sensor RIG-I)
- SP100 (SP100 nuclear body protein)
- APP (amyloid beta precursor protein)
- SEPTIN11 (septin 11)
- TKT (transketolase)
- RPS21 (ribosomal protein S21)
- MYH9 (myosin heavy chain 9)
- RPL7 (ribosomal protein L7)
- TMSB4X (thymosin beta 4 X-linked)
- SMAD3 (SMAD family member 3)
- RPL28 (ribosomal protein L28)
- HNRNPH1 (heterogeneous nuclear ribonucleoprotein H1)
- CDC42BPA (CDC42 binding protein kinase alpha)
- NFE2L2 (NFE2 like bZIP transcription factor 2)
- EEF2 (eukaryotic translation elongation factor 2)
- SEPTIN9 (septin 9)
- EGFR (epidermal growth factor receptor)
- TJP1 (tight junction protein 1)
- SMYD3 (SET and MYND domain containing 3)
- ARCN1 (archain 1 coat protein complex I subunit delta)
- HSD17B2 (hydroxysteroid 17-beta dehydrogenase 2)
- DOCK5 (dedicator of cytokinesis 5)
- MTAP (methylthioadenosine phosphorylase)
- CAMK2D (calcium/calmodulin dependent protein kinase II delta)
